Organism: Homo sapiens
Source: Enrichr library RummaGEO DrugPerturbations 2025
Set type: genes differentially expressed after treatment with a drug or compound
Resource: https://rummageo.com/

Up-regulated or higher (1567):
HIVEP1, TSTD2, OLFM1, UBR2, HOXB2, SLC18B1, NCOA7, SERINC1, ARMCX3, HECTD4, RIPK2, PTK2, LRRC51, RCN1, MYH10, BCL3, VOPP1, CTCF, ANGPT2, PPP1R16B, PRPF38B, TNFRSF4, KALRN, RGS16, RNF168,
ATP6V0A1, ERP27, CHFR, CARMIL2, TCEAL9, USP25, DNAJB2, ZNF211, JMJD7, ZNF587B, PMS2, ABI2, TRA2B, MPDU1, ZBTB10, ALS2, QKI, RNF103, CPA4, EEIG1, ZBTB16, MCRIP1, PLSCR1, NUTM2D, SLC37A3,
PLVAP, MFHAS1, TNXB, CAPN10, AP2B1, WDR86, MLXIP, CTNNA1, BLMH, VAMP2, ZNF607, GBP5, FAM91A1, FBN1, RRP7A, FRMD1, H2AC6, PRKCA, HNRNPA1, ZNF738, STON2, IVD, CCNJL, SEC14L3, TENT4A,
WSB1, TSPAN12, ICAM2, CD82, FOXL2, FOXL1, DZIP3, ZCCHC10, TBC1D22A, TRIM5, MED28, TRIM6-TRIM34, PHLPP1, GUCY1B1, SPTAN1, WWP1, SORT1, FAM234A, CYP20A1, GIMAP6, LRRC32, PRR29, PLCH1, SIRAL1, CALCRL,
TM2D2, HOXB5, IER2, USP54, ATF7IP, PPP1R9B, EXOC6B, PRSS2, NATD1, AAGAB, HAPSTR1, PPP1R14A, CSF2RB, ITPRIPL1, GCH1, METTL23, TVP23C-CDRT4, RHBDD2, CEP170B, PLK2, OPHN1, SYT12, H4C15, PPFIBP1, LMX1B,
ALG13, PTGS2, BLACAT1, CISD2, ZMIZ1, RBM4B, PPP6R3, SSBP2, FGF6, LIMD2, NECAP1, LYN, MBOAT1, QPRT, NECTIN2, ZNF512B, TCF7L2, CTNND1, C6orf62, GJA5, MYO1E, FAM227B, STOX1, PIGX, SEC14L1,
SLC46A3, TRIM68, TUBGCP5, IDS, MARF1, TADA2A, CCND2, SEPTIN6, NHEJ1, MTHFD2, ZNF493, NFATC1, TMEFF2, ACTA2, PIAS2, CCRL2, USP43, CATSPERT, BIRC3, ST6GAL1, TM4SF1, FAIM, ZC4H2, GPAT3, AFAP1L2,
DOK5, HIF1A, POC5, TRIM10, PAIP2, COASY, CNKSR2, ZDHHC1, CIBAR1, GOLT1A, CPED1, DDX50, ZNF117, PLXNA2, FAM171A2, KIT, RPL12, RMDN3, PICALM, TMT1A, CARMIL1, ZC3H12C, ERG, ZNF724, MMP16,
RAB2B, JAM3, ELF2, PTGFRN, SYCE3, IFT88, SUPT20H, TAX1BP3, PKN3, STAT3, BORCS7, LIFR, TRAFD1, SPNS2, ING4, PSMD1, GTF2A1, HDHD3, HIVEP3, RTN1, MTMR9, SH3BP4, LRBA, PATZ1, TTC28,
KCTD17, ZNF708, HMCES, PRKAR2B, TCAF2, ZNF100, HPSE2, DUSP4, CCSER2, ARMC8, ZNF547, RAB3IP, FGFR1OP2, PABPC1L, WNT8B, FMNL3, SERTAD1, KLHL24, EPN2, HBEGF, ENO2, ZNF496, CEP19, BRD1, HSPA4,
CHD7, F2R, CDC42SE2, MAFA, LCMT2, CD59, DEMA1, GALNT12, APOBEC3G, FANCL, CLN5, HSP90AA1, TBC1D8B, TMEM92, RSAD2, WNK1, CDC25C, FSD1, CREB3L4, DDIT4, MPPED2, SLC4A8, TIGD3, MB21D2, TPT1,
ATL1, SPOUT1, PCDHB8, ZNF624, GDF11, FOXA2, RXYLT1, IFI44, TAPT1, NKIRAS2, HMGA1, EGFL7, PAIP2B, ZNF395, CACNB1, CMBL, ZNF761, MAT2B, F11R, IGSF9B, BTN1A1, CDC6, EAPP, UNC5B, PPP2R5D,
LRRC8B, TMEM200A, NTRK1, TIGD2, PRKD2, PSTPIP2, NLGN1, ABCB1, REC8, MEX3B, PCTP, YTHDF3, ITGB3, PELI1, CCDC34, PTEN, TLNRD1, EPB41L2, TNFRSF8, ZNF765, LGALS3BP, IKBKB, OAZ2, HLA-DPA1, ZSCAN32,
PLAT, MSI2, RPS23, TEP1, CANT1, ZIM3, PTPN5, BRPF3, ADIPOR2, IL6ST, EIF1B, TP53, CCDC6, ZSCAN29, ZNF254, AEBP1, MAP1LC3B, LDB2, FUT8, ARRDC3, PRKD3, ABHD4, MYO1B, ATP8B2, LYRM9,
MAX, GMPR, LIMK2, APOL1, NUP50, WIPI1, SARDH, ARHGAP18, IZUMO4, PHKA1, REP15, HOXB6, USB1, EFNB2, GATA1, TCTN2, CES2, AMOTL1, FNBP4, KCTD3, ZNF232, SLC43A2, HS3ST3B1, OR2A42, IFI35,
E2F7, MAP3K3, SCARF1, ZNF625, KIAA0040, YBEY, EFR3B, BEGAIN, BCL2L1, FAM53C, GALNT18, S100Z, AFF4, SALL1, SYNE2, WDFY3, APBB1, PRSS21, RNF144A, TRIM22, WDR26, DUSP18, GSTM2, F2RL2, SMPDL3B,
INPP5K, DUSP5, ZNF678, CRMP1, SHISAL1, SPPL2A, RNF170, PHPT1, ZFP36L1, HOOK3, CCNL1, RIPOR2, TESPA1, ANGPTL6, ABHD2, TAB3, GLB1L, FBXO3, SMG6, SUSD3, DDX19B, SPINT2, GCSAML, TSLP, ANXA3,
TRIM58, MCTP2, DEPP1, FAM13A, ZFAND1, TFCP2L1, CXCL2, CBY1, ATP1A3, GRAMD1C, HEYL, RRAS2, HMGXB4, SLC35G1, MYOT, KIAA0513, SAMD14, ZNF234, PROX1, SLC29A2, ZNF586, TCAF1, STAT5B, CD109, ENGASE,
NECTIN3, HEXIM1, SYNRG, ROPN1L, PANX1, PPP2R3A, FAM171B, GABARAPL2, MTSS2, SEMA7A, RTN2, H2BC15, CDKN2C, BACE2, PAXBP1, GSTM4, SLC44A3, LMO4, IL3RA, TTC19, ARHGEF12, ABHD17B, ZER1, COL6A1, HLA-DRB5,
ATF7IP2, BBC3, IKZF2, NPRL2, ZNF714, DNMT3B, NFKBIA, HDLBP, CHTF8, MATN2, SUFU, TRIM15, GATA2, RAB9B, STK32B, SLC27A2, FYN, GPR3, GPRIN1, ERAP1, RNF217, EPSTI1, UBE2D3, ZFPM1, MTMR1,
SGPL1, XPNPEP2, PLEKHO2, LATS1, NLK, TRIQK, DCUN1D3, PLEKHA5, ACP6, WT1, ARMC9, SERPINH1, ZNRF1, GPX3, USP49, ILRUN, FCER1A, AKAP6, PLXDC2, CYB5D2, ZNF385A, ZNF304, LHFPL6, BNIP3, ARHGAP44,
STARD8, DAB2, HPGD, DIP2B, KPNA5, NAT14, FAM168A, GALNT10, HAPLN3, SPRED1, CSKMT, RASSF8, ARSD, RDX, ACE, SLC9A1, RFX3, SAMSN1, TBCEL, PSD3, PPCDC, YES1, SGPP1, PTBP3, FGF23,
KCNK17, JARID2, AMN1, KLHL5, TK1, SKP1, CASP10, KSR1, KIF7, RAB11FIP3, EGF, AREG, GJD3, H2BC5, LAPTM4B, SLTM, TRIM24, PACS1, EDA2R, TRIP6, VPS26C, SLC35D1, TSPAN13, IER3, SDCBP,
MARK2, TMSB15C, AUTS2, ELOVL7, TYW2, NHERF1, SCRIB, ZNF445, DUSP6, PIK3C2B, FBXO21, ANKRD11, RTP4, HSH2D, LCK, WAC, SMAD6, TMC6, RBPMS, CASTOR2, RASGEF1B, SESN2, CYP1B1, PRR5L, MPP2,
CERS4, RFTN1, ARRDC4, IFT172, ABCA5, CTAGE8, TAL1, DCAF5, H2AC11, GAD1, CFAP161, DNAJC6, MAN1A1, CACFD1, ANXA2R, WDR47, BNIP3L, BIN2, CIRBP, PDLIM1, GINS4, RELB, SORBS1, COPS9, SEPTIN11,
PREX2, ZNF488, ZNF613, TMEM120B, SPECC1L, MEF2C, IL7R, HACD2, RFLNB, CHRM3, GSE1, HPDL, DYNLT5, GBP4, LUC7L, CHST11, HIC1, UBE2D2, ZNF462, GPR174, MEIS2, LRRC4B, SLC12A6, ZNF823, STAB1,
SMDT1, SLC19A2, SETD6, RAD21, NGFR, PGBD1, TIAM1, TRIM32, CHMP6, DMTF1, MICAL1, ARHGEF16, SLC25A11, SLC35E3, TIE1, SRR, NES, H2BC4, MED13, INA, MIDEAS, TEC, TCF15, NFE2, CDPF1,
NUP43, TARBP1, CMPK2, ARHGAP22, TOX, RASL10B, CXCL10, ATP2B4, ISYNA1, MED12L, GOLGA8H, STAMBP, PLA2G4C, ATF6, BAX, STAT2, PCDH9, ZCCHC12, RTL10, CCDC186, ACBD7, SCN11A, PARP14, ID1, DHDDS,
C2CD3, LRP12, USP46, LRIG1, LPCAT3, ETV5, FLT1, CBX1, DHX32, LLGL2, MOAP1, ZFP14, CDK6, LIN28B, MARCHF6, PTP4A3, SH2D3C, WASF3, ITPR2, ACP2, ASCC3, MGME1, NKD1, H2BC11, ZBTB39,
IL2RB, TTLL12, PLXNB2, GOSR2, SNX5, ATP2C1, DYRK1A, TMEM86A, AMOT, TMEM41B, UBE2G2, PITPNA, LNX2, RIPK1, CEMIP2, DBN1, TBCCD1, LOC102724023, CRKL, EGR1, CDH23, BATF2, ALDH5A1, ATP10A, SHF,
TNFSF10, MPRIP, ZNF469, FAM124B, SLC20A1, DSG2, TECTA, CHD4, ANK1, TTC23, ZNF776, PPP2CA, ZCCHC2, ABI3, BAHD1, CFLAR, CD200, COLEC11, ATAT1, PDGFC, SCOC, DIABLO, SRSF6, LPIN3, PLCD3,
MIB1, HOXB3, PNPLA8, ZNF837, CSTPP1, FAM120AOS, MAST4, TP53INP1, TMEM51, ELAPOR2, STARD13, CLEC9A, ZNF350, PIGZ, PPM1D, CHAC1, JKAMP, MLLT3, SUSD6, TIMELESS, PRSS23, HOXB7, IQCC, HNRNPUL2, ARMCX4,
SAV1, ING3, SCN9A, HLA-E, BAIAP2, NFKBIZ, AEBP2, PLEKHO1, CARD11, ANGPT1, SURF1, GADD45A, WBP1L, GPLD1, TXNIP, SUSD1, EMC10, CCNB1IP1, PEAR1, KCNC3, PRDM16, CARD8, PLCXD1, HMGN5, SERPING1,
FADS2, SH3GLB2, CBFA2T3, RAB38, ADAMTS4, CA2, TTLL10, TM7SF2, HHEX, NPRL3, EDIL3, LRP10, SVIL, FAM117A, ATF3, APOL4, LPIN1, ZMAT3, CTSK, TP53BP1, WFS1, PTGER3, RASGRP3, GP9, USP53,
ATP6V0A2, MACROH2A1, RWDD3, ZKSCAN2, RHAG, DOLPP1, LRRC4, LTA, SMARCA2, PAQR3, H3C7, FAM241A, CRISPLD1, ZNF730, MCF2L, PLEKHG2, MXD4, FAM78B, PFKM, SLC2A3, PSME1, STIM2, SELENOP, ZNF441, ETF1,
GFPT2, LIAT1, CEP85L, ZNF91, TTC7B, TESK2, PIP5KL1, EFNB3, CHD8, ZFP2, TNFRSF10D, ZNF582, BRD8, CXXC5, SLC2A11, GABARAPL1, CD7, CENPN, FSCN1, ZNF292, MYCBPAP, TNS2, TMEM233, CFH, PDGFRB,
SSH1, TEK, VWF, SPATS2, ARHGEF35, DYRK1B, ODF2, GALM, ZNF44, GP1BA, PHRF1, NBR1, ZNF429, NKAIN2, ADCK5, SLC25A16, ZNF530, PLXNA4, GALNT1, CRISP3, SMTN, ELMO1, KLHL6, CLIC5, TFPI,
HBD, ICOS, STAM, YLPM1, EPB41L5, ARHGAP20, PARP9, NIPA1, MYLK4, KLHL13, TNRC6C, PRKG1, ZNF439, TPST2, KDM6A, ZNF713, STC2, MYO1D, RC3H2, CPLANE1, NPPC, GRAP, FAM13B, ORMDL2, SERPINB6,
NAXD, GCNT4, SPIRE1, CA8, SRSF5, SNX19, ARL14EP, TM6SF1, TUBG2, SV2A, KRT18, GNAO1, IRGM, KAT6A, RAI14, RALGPS1, STRADB, OPTN, ERI1, HOXA3, PBLD, CXCL3, CFAP70, HLF, APOL3,
POLDIP3, CALN1, MADD, LRP6, GMNN, DLC1, ZSCAN12, SEC24B, TNKS, ITM2A, DTWD2, PER1, OCIAD2, FRMD8, TRIB1, DAO, PLK3, CDK17, CASS4, ENTREP2, HELZ2, EDA, KDM5A, ITPRID2, CAVIN2,
PPP1R10, NDST2, ERAP2, MAP2K4, SLC44A2, USP40, PPP1R13B, PDGFA, SERTM2, ASMTL, PLCXD2, RHOH, BRD2, PTPRCAP, MCM9, CYTH1, HECA, MTNAP1, H2BC12, ARHGEF11, BTAF1, TOX4, STAT4, HEXD, FGD6,
CLIC2, E2F3, TAB2, CARD16, SEMA4D, PARD3, H2BC21, C6orf47, PLCB4, STING1, PCDHGA10, RIC1, ADAM8, SLC16A7, PRDM11, HNRNPLL, NAA40, TMOD1, GNGT2, MAPKBP1, SPTBN1, GUCY1A1, HOXB4, ARIH1, VEGFB,
CTTNBP2NL, GASK1B, HACD1, MATK, YBX3, ZSWIM6, DNAJC21, HLA-DRB1, NUDT12, RASGRF2, ALDH1A1, C2orf68, JCAD, ADAT1, SMIM24, ATXN10, LRATD2, DOCK8, MCM10, TANC1, SPSB2, DPY19L2, EVA1B, GSTM1, HCN1,
ARID3B, SAMTOR, HOXA5, PROB1, B4GALNT4, ANTXR1, SLC40A1, GFI1B, DDAH2, BCAT1, ETS2, FDXR, CDH5, EIF1, INO80C, NKX3-1, DNAJB14, JAK1, ZNF514, GOLGA8A, ESYT1, YEATS2, LMNB1, PHLDA1, NPLOC4,
RAPGEF2, NBDY, UNK, MOCS2, SESN1, LSAMP, NCR1, STXBP5, SETX, CRYBA4, BTG2, ZC3H10, FARP2, DUSP28, STAT5A, ENPP4, TFDP2, NDRG2, ZNF792, ABHD3, JAK3, UBR7, POGLUT2, SLX4, DSC3,
PLEKHG3, LRRC24, PCNT, ZNF559, KHDRBS3, UBE2Z, STXBP6, F2RL1, HDAC3, RANBP9, CDCP1, CAPRIN2, COL6A2, SLC2A8, SLC39A9, CYFIP2, CD81, PRDX1, H3C13, ARHGEF5, STK39, P3H2, DNAJC24, CLK4, ZDHHC17,
ZSCAN20, PEA15, ANKRD33B, PHLDA3, ADGRG1, EMID1, NTRK3, SH3PXD2B, ATOSA, SEPTIN2, BTBD3, PDE9A, MEGF6, AP3M2, FZD8, IFIT3, ZNF10, HVCN1, RIPK4, DAPK1, ICA1L, ZFAND3, TOB2, SUOX, NFAT5,
CBX5, UBE2F, SMIM29, BTG3, DYTN, OR2L13, SEMA3A, NKD2, SLC38A5, ASNS, NCR3, NXF1, GDAP1, ERCC6L2, ZNF718, PHC1, SLC37A1, SH3RF1, ZKSCAN3, GGH, JUND, RHOBTB3, HMGN3, RNF212, FKBP9,
ELOVL6, BMP2K, TOGARAM1, PLAGL1, SVIP, FNIP1, POLH, CD164, DNAJC12, ZNF511, FEV, CD24, CCDC14, OSBPL11, SMIM3, TEAD4, MACIR, HSD17B12, RTKN, APOBEC3F, TPGS2, ADCY6, TP53I3, CEP70, SCN2A,
KIF3A, GPSM1, TNRC6B, FGFR4, RHEBL1, MLF2, FUZ, N4BP3, DIAPH1, IRF1, MGMT, TSPOAP1, REEP3, HTR1F, USP6NL, MCM3AP, GAB3, GNAI1, ACAD10, GRAPL, LONP1, RAB21, SLC12A7, AKR1C3, ZNF160,
CRACD, SARAF, ARMCX6, NDUFA10, IFT80, DOK4, LRRN2, IL33R, LXN, MRTFB, SYNJ2BP, BCAM, LOXL1, GDF15, FANK1, HGSNAT, ZNF311, MMP24OS, ZNF878, NEK9, CRIM1, DHX40, DENND5B, ZNF543, TRIM39,
GTF2E2, ANKRD18B, KIF26A, CD34, ZC3HAV1L, KMT2A, CAPZA2, ZNF521, GPATCH8, PARD6B, ANKRD37, FOCAD, RBMS2, ZNF513, WDR11, NEDD4, SPRY1, COL23A1, KLHL3, BTN2A2, EFNA5, RNF225, TCN1, CLSTN3, KBTBD13,
ZNF782, SHANK3, MRAP2, IQCN, JAG2, CAPN5, NUMA1, HDAC4, ZDHHC21, PNMA2, GSTCD, DNAJC18, SEL1L3, ZNF671, SESN3, TNIK, CPSF7, KANSL2, PRKACB, IKZF4, CELF2, GLI2, GPC3, ARRDC5, MIER1,
MMRN1, MDFI, BOC, TNNT1, EGLN3, WRNIP1, IFT22, HDHD2, ZBTB5, CSF1, FAM193B, SYNE1, UBA7, GABPB1, METAP1, KHDRBS2, DRAP1, KCNK5, DCUN1D4, PBX3, TRIM23, POLG2, RAP1B, SMAD5, CASKIN2,
DAAM1, SECISBP2, ZNF611, EHD2, SH2B3, IRF7, UNC119B, ADAMTS3, FREM1, NCOR1, PBX2, LSG1, CDC42BPB, CCND3, FUBP1, AFDN, RUNX1, ITGA2B, TACR1, GBP2, ID3, TSPYL1, HOMER2, SREBF1, PDPK1,
HOXB8, CACHD1, ACBD4, SOCS1, PRKCQ, ANKRD50, HYKK, KIFAP3, ZEB1, FRMD4A, SLC25A27, JUP, PCDHGB5, GGT7, FAT4, GNA14, KCTD20, CNST, GSKIP, AHDC1, TSPAN7, RAB15, KDM3B, CMC2, VNN2,
PARP15, TP73, TRPT1, CD96, ASAP2, TSPYL4, GPR85, ZNF641, MDM2, DDX17, SLC9A7, ZNF813, TPMT, MAMDC4, THAP6, ALDOC, LIN9, MAPRE2, ABCD4, KDM3A, OR2A7, FZD6, OSBPL6, MICAL3, ZNF358,
SH3GL3, GPR75, ZNF440, CAVIN1, IRX5, KLHL27, PTK7, ZNF562, AGAP2, CCDC69, TFF3, ACOX1, FTH1, OBSL1, RND1, PPM1F, ATPAF1, PYCR1, USP45, TAFA2, PHACTR4, DELE1, LDHA, CTTNBP2, QDPR,
DVL2, SPINK2, CRYBA2, ARFGAP3, AQP3, ARHGAP5, ZSCAN23, TNF, SEMA6C, CMTR1, ELL2, ATP1B1, KIF13B, H2BW2, NRIP1, CTC1, BACE1, ZIC2, C21orf58, NCOA1, EXOC3L1, EFNA1, ZBED8, PIM2, ZNF136,
ARID2, HEMK2, FBF1, IL1B, SAMD9L, PIP4K2A, PIEZO2, SYTL4, FRAS1, ARID5B, GIMAP7, MARVELD1, PDGFD, P2RY1, TM4SF18, HOXB9, NUB1, CTTN, GLCE, INPP5F, CSRNP2, FOXL2NB, MBOAT2, ZNF737, NKX2-3,
OAS3, IGF2BP2, TULP3, ZSCAN30, TMEM179B, SLITRK5, ZNF600, TMEM135, SOCS3, STK40, WASF1, ENOX1, MLH3, MARCKSL1, GDF3, SMIM19, B4GALT6, KRABD2, FAF2, NAIP, NEFM, TNIP1, BACC1, TSPAN31, EXOC6,
INPP4B, SEMA4F, KIF13A, CRYZL1, SLC52A3, BTBD9, SNCA, FGFR3, BBS12, HACE1, PATJ, CLDN12, BBS1, CPXM1, CYP26B1, AFMID, MYCN, TET2, TMEM217, RAPGEFL1, PTPN13, CEP131, ST8SIA6, ARHGAP6, CYLD,
ZNF175, AP4E1, AKR1B1, TOB1, CSTF2T, LRCH3, VIPR1, RPS3A, DNAJC9, ZNF33B, ZNF14, KRT8, USP15, HSF2, ADAMTS14, CLDN23, HYCC2

Down-regulated or lower (766):
FAM135B, GCHFR, PGBD5, SIRPD, SMAD3, H3C13, EMC1, LILRA1, SCN8A, TMEM216, MAP3K15, IFRD2, UBTD1, DGAT2, GOLGA8M, IQCJ-SCHIP1, S1PR3, RASSF2, IVNS1ABP, STOX2, FNDC3B, IGFBP7, TXNRD2, BARX1, ADGRA2,
ELF4, APOBR, PSMB8, MINAR1, TNFRSF14, CCDC154, MTMR14, EGLN1, PARD6G, ICOSLG, RFX8, DUSP2, PAX2, TMEM63C, ZNF536, PDE4B, GPR176, LILRB2, BMPR1A, AOC1, VIM, TPST1, CCNA1, CTSG, GJB2,
ZFHX3, MMP8, PSTPIP1, CUZD1, PIGT, PODXL2, ZNF185, CD300H, SYNGR1, ANKRD35, SIGLEC5, SIRPB1, AQP8, MLC1, TTC7A, PLXNB1, MKKS, SDC4, HIP1, EXO5, POU4F1, ACAA2, MYBPH, SNTB1, MMP2,
GATA6, ANXA2, GPNMB, ARHGAP9, DENND1A, KCTD15, MCUB, IL31RA, ANKRD44, GRAMD1B, SSTR5, PIGU, RGS12, LILRB1, ZNF343, EPAS1, PALM2AKAP2, ALDH4A1, SLFN13, TNS3, IL17RA, GLB1, SEMA3G, ST3GAL1, HAL,
PDCD11, FTSJ1, TPSAB1, SFMBT2, KCND2, WIPF3, ATP8B4, EARS2, TMEM185B, PCCA, TSPAN2, SPTBN4, RAB29, MYO7B, FAM124A, GRIK3, ASB13, GALNT6, GALE, NLN, KCNQ1, S100A11, PTGER4, TSNARE1, RHOU,
MRC2, RASSF4, PLAUR, SPINT1, MAP3K21, SHANK1, APOBEC3B, DYSF, TBC1D14, SH2D3C, MAPKAPK2, EDEM2, ATXN7L1, ASPHD1, NPAS4, SLC25A43, MEFV, FOXC1, P4HB, ARAP3, BOLA2-SMG1P6, CSF2RA, COL9A2, ACSS1, MNDA,
MGAM, MXI1, PMPCB, CD93, NBPF15, WNT6, UNC79, UBAC2, GLT8D1, MOSPD3, CD48, PPFIA3, SLC39A11, ZEB2, FCGR1A, MYRF, DOK3, MTMR4, SLC10A3, FYCO1, NDRG3, NT5DC3, SYNE3, SRCIN1, AHNAK,
SCO2, MYDGF, KCNN2, ASRGL1, GRIN2D, SIAE, NDST1, PITPNC1, JADE2, RAB32, TNN, CLEC12A, AGO4, AFF2, DNAJA4, TBXA2R, TNFAIP2, CORO2A, DCBLD2, C19orf81, SPON2, SLC16A5, NT5C3B, DKKL1, MICOS10,
PARP3, MRPS26, BCAT2, ARHGEF25, LYZ, NWD1, LSP1, PTCH1, APBB2, MRPS33, IL17RE, SHKBP1, ABHD8, ADGRE2, FCHO1, SEMA6B, NCAM1, QSOX1, ARHGAP30, DYNLT3, NHSL2, DGKG, XYLB, NCOA3, DENND1C,
ARHGEF10L, ACD, ITGAX, GLCCI1, CERCAM, GPR157, NUDT16, FPR2, NKG7, UNC93B1, BCL2L11, SLC2A9, SLC7A8, CD1D, F13A1, NEO1, ARID3A, GPATCH4, SLC35E1, ALDH3B1, ITGAL, PCOLCE2, SH3KBP1, AGPAT3, IL22RA2,
JUN, NDRG1, EEF1AKMT3, NLRP12, LTBP1, GGT1, CST7, SRXN1, EPHB6, ALOX5AP, TSPAN14, S100A8, TMEM79, ANKRD27, GRK3, NXPE3, DTX4, COLQ, MGAT5, COL16A1, SDK1, PXK, SMIM44, NEDD4L, PDHA1,
RAB44, PIWIL4, SEPTIN3, MAN2B1, TAFA3, FOXO6, FZD1, C13orf46, IL1RN, PROK2, POFUT1, SLC6A12, CLN3, TNS1, KAZALD1, SLC44A4, RTL8A, SCMH1, INSR, TRPM4, TSPAN18, RETREG1, TDRD9, ANXA6, SGK1,
UAP1L1, LRRC52, CR1, SLC37A2, CCDC9B, TOMM40L, FES, HTRA1, SF3A3, FGR, SUN2, LAMC1, ZNF438, HCK, PPIH, MRTO4, CALHM2, CLU, CCNO, ACACB, IRF5, CD163L1, PITX1, S100A4, AK2,
FAH, ALAS1, EBF3, PAX5, RTN4IP1, UPP1, IQSEC2, THBS4, PTGER2, MPP7, ELANE, FCRLB, UBASH3B, SORL1, NR2F2, SIRPB2, FBXO25, JAZF1, DOCK10, WDFY4, ASAH1, NSMAF, UBXN11, ADAM22, DHX35,
C1orf198, AGAP3, ST6GALNAC3, ABHD17C, NEK11, LIAS, LRMDA, NPEPL1, EMILIN2, ITGA4, SHOX2, SPNS3, SLC1A3, P2RY2, TMEM72, RHOBTB1, PER3, IRAK1, KCNE3, ISOC2, STX11, KAZN, DYNC1I2, SYTL3, SEPSECS,
ZFP90, PTPRJ, PLEC, PLXND1, KCTD7, RNASE2, GNPDA1, CAPN2, ARHGAP26, LYST, GABPB2, ZNF555, OSBPL5, OLFML2A, FLVCR2, DZANK1, DNAH8, AMER1, B4GALNT3, RAB20, CLSTN1, IQGAP3, EEPD1, PDYN, IL40,
DMXL2, NEK3, CHST13, ABTB3, UNC13B, MVB12B, LMNA, IKZF1, NAT8, FOXO3B, GREB1, RASGRP2, SLC26A9, NXPH4, IQSEC1, RXRA, GLMN, CPM, TRIB3, LRFN3, TPBG, FLRT1, LHX2, RETN, MERTK,
PLP2, COMMD9, CD300LB, FDPS, ANPEP, ICAM5, STAC, NLRP7, DPYD, STX3, CASP1, SH3BP5, ADCY1, MYO10, SDHB, SLC28A3, TPM1, RASAL3, CACNA2D3, KIF3B, SLC17A9, ATP6V0E2, GALP, TMEM106B, PLXNC1,
RCCD1, RGS19, P2RY8, SIGLEC6, TMEM266, ZNF585B, MED8, SPATA12, ZFP92, PLEKHH1, CARS2, DNASE2, TGIF1, MGLL, RCSD1, F12, BCL6, LMO7, PIK3AP1, XK, LGALS12, SRRM3, KCNA3, RNASE1, CLCN5,
SPATC1L, TMEM132B, CHI3L1, ZNF606, IL32, OLFML2B, SNRPN, DKC1, ADRB2, IL6R, RPS6KA4, PYGL, ECH1, LPXN, IRS1, SMPD4, TMEM273, CFAP119, TBPL2, HPS4, ZFYVE26, TRAF3IP3, PLEK, PRSS12, SIGLEC10,
APBB1IP, LTBP4, MSL3B, CGNL1, TNFSF13B, FOSL1, MCTP1, BLVRA, SLC2A5, B4GAT1, SERPINB2, TSGA10, RAB3IL1, CTSS, SLC25A12, TMT1B, MS4A14, ZNF593, C2CD2, BEX2, PITPNM1, ECHDC2, NFAM1, DGKD, PTAFR,
ZBTB7B, LAMP5, CCDC136, MRPS5, PIK3IP1, ZMYND8, DENND2D, SNX27, TGFBRAP1, B4GALT5, ADCK2, CDKN2A, SIRPA, CAMK2G, ITGA7, GRAMD4, RAB7B, MFSD6, CUX2, TMEM229B, CYP46A1, WWC3, CCN3, PPARGC1A, SAMD10,
IRAK2, PLAU, RNLS, METRN, ELOVL3, STK35, DLK1, IGF2R, RNASEH1, RIPK3, TMEM38A, AQP9, PODXL, ATP6AP1, IGSF10, RPS6KA2, AKAP13, GRPR, CLCF1, HSPE1, MAST3, PRKCSH, ABCB7, TFR2, APMAP,
TGFA, TNFRSF1B, FIBCD1, HEXA, P2RX7, THEMIS2, PPP1R26, PGM1, RASA3, EVI2B, S100A3, AKNA, GPC1, MLLT6, LY75-CD302, SLC6A6, SH3TC1, PCBP3, THBD, PACC1, CD300C, FARP1, SEZ6L2, RHBDF2, RAPGEF1,
AKT3, GM2A, FCER2, CNTNAP4, ORAI2, NPAS1, HAUS7, FERMT3, CCDC22, NCF2, TSKU, TMED3, EIF3B, TSHZ3, TBC1D2, BCL2A1, GOLGA8R, LONRF3, CD276, ERLIN1, ZSCAN16, MILR1, DIP2C, FUCA1, MANEAL,
PLPP3, TSPAN32, AIFM1, DPH2, GLIPR2, ECM1, ACOT9, ABHD6, HOMER3, TFDP1, SRGN, HAGHL, FAM20C, ARL11, CTSA, TRERF1, ITPKA, IL2RG, ANKRD28, LRRC3, USP4, MROH6, SH3PXD2A, RTL8C, RBM47,
ABCA3, CLEC11A, CBX7, IGF1R, FA2H, SOAT1, CAMK1, RTL6, MFSD2A, NHS, GGA2, NDUFS2, CAMKV, ACSL5, TYRO3, PEF1, ATG3, SELPLG, CHPF, TMEM42, UBALD1, ZNF692, RORB, RIBC2, ADA2,
CXCR2, CD300LF, CAB39L, RAP1GAP2, PECAM1, MX2, INSM1, TMEM254, AGRN, CPVL, LRP3, SRL, SETD7, SLC25A37, TXNDC2, NBPF8, SEPTIN10, CSF3R, PYCARD, RAB27A, MARCO, KCNAB2, NOD2, ZNF275, ANKLE1,
HNRNPC, CNPY3, MYO1F, NQO1, AXIN2, OSBPL1A, ATG7, VIT, C20orf96, NNT, LHX6, ARHGEF40, EIF4E3, SQOR, CEACAM21, CDA, CDR2L, RERE, PTPDC1, ITGA6, TP53INP2, CES1, TIMP1, SLC35C1, GAS7,
MYD88, FSTL3, MRPL24, SCPEP1, PLPPR2, SOWAHD, MALSU1, SCML1, MGST3, NAAA, FCN1, UNC5C, MCMBP, PDPK1, EIF5A2, LGALS3, RASGRP4, UTP25, BNC2, TFAP4, P2RX5, TP53I11, FAM114A1, SLC25A29, ANKRD13B,
GLUL, RNASE6, IRAG1, F8A1, FRY, ATP5MC3, TXNDC15, TM9SF4, SULT1A1, SIGLEC9, EPHB4, IL15RA, UBL4A, DUSP3, TWF2, CDR2

Set: GSE152441,GSE152442 6 V 3 FOLIC ACID HUMAN
Study: GSE152441, GSE152442
